Expression In Quadriceps Muscle Of HSALR 20B Myotonic Dystrophy Mice GSE38962
Homo sapiens, Enrichr library HDSigDB Human 2021

Study: GSE38962
Set type: gene signatures collected for Huntington's disease research
Resource: https://www.hdinhd.org/

Genes (1224):
ABAT, ABCA8, ABCA9, ABCB4, ABCB8, ABCF2, ABCF2-H2BK1, ABCG8, ABHD8, ABI2, ABLIM2, ACAA2, ACADM, ACBD4, ACER3, ACIN1, ACOT7, ACOT9, ACRV1, ACSL6, ACTC1, ACTN2, ACTN4, ACTR1B, ACTRT2,
ACVR2A, ACY3, ADAMTS20, ADAMTSL5, ADCY6, ADGRD1, ADGRG4, ADI1, ADIG, ADRB1, AEBP1, AFF4, AFMID, AGPAT5, AGTR1, AHDC1, AIG1, AIMP1, AKAP1, AKAP12, AKAP6, AKR1A1, ALDH1L2, ALDH3B1, ALDH3B2,
ALG14, ALOX12, AMH, AMHR2, ANAPC16, ANGPT1, ANGPTL1, ANK1, ANK3, ANKRD1, ANKRD23, ANKRD40, ANKRD42, ANKRD61, ANKZF1, ANO7, ANXA11, ANXA3, AOC3, AP1S1, AP2A1, AP4B1, APCDD1, APOC1, APOD,
APOE, AQP11, AR, ARAP1, ARFGAP2, ARHGAP44, ARHGEF10L, ARIH1, ARL3, ARMH3, ARMH4, ARPP19, ARPP21, ARRDC4, ARSJ, ASAP2, ASB13, ASCC1, ASF1A, ASH2L, ASIC3, ASNS, ASPH, ATF3, ATF5,
ATF7IP, ATIC, ATP1A2, ATP1B2, ATP1B4, ATP6V1G1, ATP9A, ATRIP, ATXN2, AVIL, AZIN1, B2M, B4GALT7, BACE2, BBC3, BCDIN3D, BCL2, BCL7A, BCORL1, BDH2, BET1, BHMT2, BIN1, BIRC5, BLMH,
BMP1, BMPER, BNIP3L, BPI, BTBD9, BTRC, C1GALT1, C1QTNF1, C2, C2CD2, C2CD5, CA14, CA5B, CAB39, CABP1, CACNA2D3, CALCA, CALM2, CALM3, CAMK1D, CAMK2D, CAT, CATSPER2, CAV3, CBFB,
CBLN2, CBR3, CCDC124, CCDC125, CCDC171, CCDC25, CCDC60, CCDC88B, CCL11, CCL13, CCL19, CCL21, CCL25, CCL8, CCNE2, CCR5, CCT3, CD109, CD177, CD226, CD24, CD248, CD276, CD300LD, CD300LF,
CD8A, CDC42EP5, CDH8, CDKL2, CDKN1A, CDKN2C, CDNF, CEACAM16, CEACAM21, CELF2, CEND1, CENPS, CENPS-CORT, CENPX, CEPT1, CERT1, CFD, CFL1, CHFR, CHIA, CHIC2, CHMP2A, CHP1, CHRNA1, CHRNG,
CHURC1-FNTB, CIB2, CIMAP3, CIPC, CIRBP, CKAP5, CLCA4, CLCC1, CLCNKA, CLCNKB, CLEC16A, CLEC4E, CLIC3, CLIP1, CLK2, CLK4, CLMP, CLN6, CLU, CMA1, CMBL, CMTM3, CMTM7, CNN3, CNOT7,
CNTNAP2, COA4, COL13A1, COL25A1, COL7A1, COMMD2, COPB1, COPG1, COPRS, COPS7A, CORO1B, CP, CPA3, CPD, CPNE2, CPNE8, CPSF6, CRCP, CREB3L2, CRIP3, CRISPLD2, CRYZ, CSF1, CSNK1D, CST13P,
CSTF3, CTNNA3, CTSG, CUL4A, CUTALP, CUX2, CXADR, CXCL12, CXCL14, CYB5R3, CYP20A1, CYP2A13, CYP2A6, CYP2A7, CYP2E1, CYP4F3, CYP4V2, CYTL1, DAPK2, DAPK3, DCN, DCTN1, DCXR, DDIT4L, DDR1,
DEFB123, DENND5B, DENND6B, DENR, DEPP1, DGCR6, DGCR6L, DGKZ, DHDH, DIAPH1, DICER1, DKK3, DLGAP2, DLGAP4, DMRTC1, DMRTC1B, DNAJA1, DNAJB2, DNAJB5, DNAJC16, DNAJC18, DNAJC19, DNASE1L2, DOK5, DPP8,
DPT, DROSHA, DTD1, DUSP11, DUSP3, DYRK1B, E2F6, EBF2, ECSIT, EDA2R, EDN1, EGFR, EIF2S2, EIF3H, EIF4E3, EIF5A, EIF5AL1, ELAVL4, ELK3, ELK4, ELN, ELOC, ELOVL1, ELOVL5, ENKUR,
ENO2, ENTPD2, EPHA7, EPN1, EPN2, EPS15, EPYC, ERCC6L2, ERFE, ERGIC1, ETFDH, EXD1, F2R, F2RL3, FAH, FAHD1, FAHD2A, FAHD2B, FAM135A, FAM162A, FAM171B, FAM20B, FAM53B, FAM78A, FAM8A1,
FBL, FBLN1, FBLN2, FBP2, FBXL13, FBXL5, FBXO27, FBXO32, FBXO8, FCGR2A, FCGR2B, FCGR2C, FCGRT, FCRL2, FEM1C, FES, FGD6, FGF10, FGF6, FHL1, FHOD1, FIGNL1, FKBP1A, FKBP1C, FNDC3B,
FNDC5, FNTB, FOSB, FOXP2, FRAT1, FRAT2, FUNDC1, FZD1, FZD5, G6PD, GAB2, GAB4, GALNT9, GAS7, GBA2, GBP1, GBP2, GBP3, GBP4, GBP7, GCA, GCAT, GCH1, GCNT2, GDNF,
GDPD5, GET4, GGTA1, GID4, GLDN, GMPR2, GNB1, GNG2, GOLGA2, GOLGA3, GOLT1A, GOLT1B, GOPC, GORASP1, GOSR2, GPATCH11, GPC3, GPR151, GPX3, GRAMD2B, GRK5, GRN, GSDMC, GSDME, GSK3B,
GSPT1, GSTM1, GSTM2, GSTM5, GSTP1, GTF2F1, GTF2IRD1, GTF3A, GTF3C4, GTPBP8, GZMM, H2AC20, H2AC4, H2AC7, H2AC8, H2AZ1, H2BC10, H2BC21, H2BC4, H2BC5, H2BC6, H2BC7, H2BC8, H3C13, H3C14,
H3C15, H3C2, HABP4, HAGH, HAVCR1, HBEGF, HCN2, HDAC10, HDGF, HELB, HEXIM1, HFE, HGS, HHIPL1, HID1, HK2, HLX, HMGA1, HNRNPA1, HNRNPA1L2, HNRNPA1L3, HNRNPH1, HNRNPM, HNRNPUL1, HOMER1,
HOXA1, HOXC6, HOXC9, HOXD13, HOXD8, HPCAL1, HPN, HR, HS2ST1, HS3ST1, HSD17B7, HSD3B1, HSD3B2, HSPA2, HSPB3, HSPB7, HSPB8, HTR3B, HTRA1, ICMT, IFI27, IFI27L1, IFI27L2, IFIT2, IFITM1,
IFITM2, IFITM3, IFT122, IFT20, IGF1, IGF2R, IGFBP2, IGFBP4, IGFBP5, IL10RB, IL13RA2, IL16, IL33, IL33R, IL4I1, IMPDH1, INCA1, INO80, INPP5F, INPPL1, INTS4, IQCJ-SCHIP1, IRAK2, IRF1, IRF5,
IRF8, IRF9, IRGM, IRS3P, ITGA11, ITGA5, ITGB1, ITGB4, ITGB5, ITK, ITPR2, IZUMO1R, JADE1, JAK2, JUNB, KANK1, KCNAB1, KCNC1, KCNC4, KCNF1, KCNH2, KCNIP2, KCNK13, KCNK15, KCNQ2,
KCP, KIAA1755, KIF22, KIZ, KLF5, KLHL15, KLHL23, KLHL30, KLHL34, KLK1, KLK11, KLK8, KMT5A, KNG1, KRABD3, KRT222, KRT39, KRT77, KRTAP3-3, KSR1, LAMTOR2, LANCL1, LAT, LDB2, LDB3,
LEPROTL1, LGALS3BP, LGALS4, LGALS9, LGALS9B, LGALS9C, LGI2, LHX5, LIFR, LIG1, LIPK, LMCD1, LMNA, LMOD1, LNX2, LORICRIN, LPAR4, LPAR6, LPIN1, LRP1, LRP11, LRRC24, LRRC49, LRRN1, LSG1,
LTA4H, LTBP4, LTK, LYAR, LZIC, MAD2L1, MAGIX, MAN2A2, MANEAL, MAP1B, MAP1LC3B, MAP1LC3B2, MAP2K5, MAP3K7CL, MAPK1IP1L, MAPK3, MARCKS, MARS1, MAT2A, MAU2, MDGA1, MDH1, MDH2, MED31, MEF2C,
METTL1, MFAP5, MFF, MFNG, MGLL, MGST1, MGST2, MICAL3, MID1IP1, MIEF2, MIF4GD, MIOS, MKNK2, MKRN2, MLEC, MLF2, MLLT11, MLLT3, MMD, MMP9, MON1A, MORN2, MORN3, MPG, MPO,
MPP3, MREG, MRGPRX2, MRGPRX3, MRGPRX4, MRPL43, MRPL45, MRPS12, MRPS5, MSANTD3, MSRB3, MT3, MTA3, MTAP, MTDH, MTIF3, MTMR3, MTURN, MUSK, MUSTN1, MVB12B, MVD, MVP, MXRA8, MYBPC1,
MYF6, MYH1, MYH8, MYL4, MYO5A, MYOM1, MYOZ3, MZT1, N4BP2L1, NAA25, NAE1, NAP1L1, NAPB, NAV1, NCAM1, NCBP3, NCOA4, NCOA6, NDRG1, NDUFB11, NEK3, NEK8, NEU2, NFATC1, NFATC2,
NFIC, NGFR, NID1, NID2, NIN, NIPSNAP1, NIPSNAP3A, NIPSNAP3B, NLRC3, NME4, NME5, NME7, NNMT, NOSIP, NOX3, NR1H2, NR6A1, NRAP, NSDHL, NSMCE2, NSUN5, NSUN5P2, NT5C2, NT5C3A, NTRK2,
NUDT10, NUDT11, NUDT15, NUDT16, NUDT18, NUDT4, NUDT6, NUP58, NUS1, NUSAP1, NXN, OARD1, OAS1, OASL2P, OCIAD1, OCIAD2, OGN, OOSP1, OPN1LW, OPN1MW, OPN1MW2, OPN1MW3, OPRD1, OR10D4P, OR2F1,
OR2F2, OR2I1, OR8D4, ORC3, OSBPL10, OSBPL3, OSBPL6, OSTF1, OTOR, OTUB2, OTUD7B, OVGP1, P2RX6, P2RY14, P4HA2, PACRG, PACSIN2, PANK2, PANX1, PAQR7, PBDC1, PCBP3, PCDHB5, PCIF1, PCLO,
PCMTD1, PCNX1, PCSK1N, PDE4D, PDIA5, PDLIM2, PDLIM3, PDXDC1, PDXDC2P, PDZPH1P, PEG3, PEMT, PER1, PFKL, PFKM, PFKP, PFN1, PGAP6, PGM5, PGPEP1, PHF11, PHKA1, PHLDA3, PHYKPL, PI16,
PIBF1, PIGO, PIGQ, PIGW, PITPNM2, PITPNM3, PITX3, PKIG, PLA1A, PLA2G10, PLA2G12A, PLAC8, PLCD4, PLCG2, PLEC, PLEKHA1, PLEKHA8, PLEKHA8P1, PLEKHB1, PLEKHF2, PLLP, PLP2, PLVAP, PLXNA2, PMP22,
PMS2, PNP, PODNL1, POLA2, POLH, POLK, POMT1, POP7, POPDC3, POR, POU2F2, POU4F1, PPARGC1B, PPM1K, PPM1M, PPP1R11, PPP1R14A, PPP1R1A, PPP1R1C, PPP1R37, PPP2R2B, PPP2R5C, PPP4R1, PRELID1, PRKCA,
PRKCI, PRKCZ, PRKG1, PRL, PRMT7, PRR13, PRRC1, PTDSS1, PTPN14, PTPN21, PTPRD, PTPRE, PTX3, PUS1, PYCARD, RAB3GAP2, RAB3IL1, RAB6A, RAB6C, RAB6D, RAB7A, RAC3, RAD52, RAI14, RALA,
RALGPS2, RAMP2, RAMP3, RAN, RAPGEF1, RARB, RARRES2, RASSF2, RBBP7, RBFOX2, RBM14, RBM14-RBM4, RBM15, RBM38, RBM48, RBM6, RBMX, RECQL5, REEP1, REEP5, RETREG1, RETSAT, RFX2, RGCC, RGMB,
RHBDL3, RHOBTB2, RHOJ, RHOXF1, RIIAD1, RIOK1, RIPK2, RMDN1, RMP64, RNF144A, RNF182, RNF40, RNMT, ROM1, RPL21, RPS19, RPS6KA3, RRAS, RRP12, RRP8, RS1, RSPH1, RUBCN, RUSC2, RXFP1,
RXRG, S100A4, S1PR2, SAMD9L, SAP30, SARAF, SARS1, SARS2, SART1, SASH1, SAT1, SBDS, SCAF1, SCARA5, SCARB2, SCHIP1, SCN3B, SCP2, SCRIB, SCTR, SCUBE2, SDAD1, SDF4, SEC16A, SEC23A,
SEL1L, SELENBP1, SELENOI, SEMA3F, SEPTIN8, SERBP1, SERF1A, SERF1B, SERINC2, SERPINB6, SERPINE2, SERPING1, SERTAD4, SETD1A, SETD5, SF3A1, SF3B1, SF3B2, SFT2D1, SFXN3, SGCG, SH3KBP1, SHBG, SHISA4, SHISA5,
SIDT2, SIRPA, SIRPB1, SIRPG, SIX6, SKP1, SLBP, SLC10A4, SLC11A1, SLC12A1, SLC13A3, SLC16A6, SLC16A8, SLC19A1, SLC1A1, SLC1A3, SLC23A3, SLC25A11, SLC25A33, SLC25A36, SLC2A9, SLC34A1, SLC34A3, SLC35B1, SLC35E4,
SLC38A3, SLC39A12, SLC40A1, SLC44A1, SLC45A3, SLC46A3, SLC47A1, SLC47A2, SLC4A4, SLC5A8, SLC60A2, SLC6A2, SLC7A1, SLC7A6OS, SLCO2A1, SLCO2B1, SLN, SMAD5, SMAD9, SMC1B, SMCO3, SMIM3, SMTNL1, SMTNL2, SNAI3,
SNCG, SND1, SNN, SNX13, SNX15, SORT1, SPAG17, SPAG5, SPATA24, SPC24, SPSB1, SPSB2, SPTSSA, SRPX2, SRRM2, SRSF3, SRXN1, ST6GAL2, ST6GALNAC4, ST8SIA2, STAU2, STRC, STRCP1, STRN4, STYX,
SUMF1, SUMO2, SUMO3, SYK, SYNC, SYNGR1, SYNPO2, SYNPO2L, SYNPR, SYT9, SYTL2, SYTL3, TAAR7P, TAB2, TAF12, TAL2, TAS1R1, TAT, TBC1D1, TBC1D16, TBC1D9, TBCD, TBX19, TBX20, TCEA3,
TCEAL3, TCEAL5, TCEAL8, TCF25, TCF7L1, TDRP, TEAD4, TEKT1, TET3, TFDP2, TFEB, TFIP11, TGFB3, TGFBR2, THUMPD3, TIAM1, TIAM2, TIMM10B, TIMM17A, TIMM21, TIMM9, TIMP1, TINAG, TIPIN, TJAP1,
TLE4, TLR6, TMEM131, TMEM131L, TMEM132A, TMEM134, TMEM17, TMEM176A, TMEM203, TMEM33, TMEM38B, TMEM62, TMEM94, TMEM97, TMOD3, TMPO, TMTC1, TNFRSF12A, TNFRSF19, TNFRSF21, TNIP1, TNPO2, TOM1L2, TOP1, TOPBP1,
TOX3, TPM1, TPM3, TPST1, TRAF3, TRAM2, TRAPPC13, TRIM40, TRIM45, TRIM46, TRIP12, TRIP6, TRIT1, TRPM8, TRUB1, TRUB2, TSPAN14, TSPAN17, TSPYL1, TSPYL6, TSR2, TTC7A, TTYH1, TUBA1A, TUBA1B,
TUBA4A, TUBB6, TUBG1, TUBG2, TWIST1, UBAP2L, UBE4B, UBFD1, UBQLN4, UBTD2, UBXN2A, UCHL1, UCK1, UCK2, UGGT1, UGT2A1, UGT2A2, UNC13B, UPP1, USH1C, USP13, USP18, USP2, USP20, USP28,
USP30, USP39, USP4, USP41P, USP54, USP8, UVRAG, VAMP1, VEGFC, VGLL4, VIM, VIPR2, VKORC1L1, VLDLR, VMP1, VPS37C, VPS45, VTI1A, VWF, WARS1, WDR54, WDR70, WHR1, WIPI1, WIZ,
WNT11, WNT4, WSB2, XIRP1, XRCC2, YTHDF2, YWHAQ, ZC3H13, ZC3H3, ZC3H6, ZCCHC3, ZDHHC3, ZDHHC4, ZFP36L2, ZHX1, ZMYND10, ZNF106, ZNF23, ZNF467, ZNF641, ZNF780A, ZNF780B, ZNF865, ZXDC
